Organism: Rattus norvegicus
Source: Enrichr library DrugMatrix
Set type: genes differentially expressed in rat or human cells and tissues after a compound
Resource: https://ntp.niehs.nih.gov/drugmatrix/

Up-regulated or higher (293):
Rps6, Cyp2c6, Emc3, Tgoln2, Pfdn5, Enpep, Stmp1, Cyp2f4, Akr1d1, Sigmar1, Ugp2, Tacr1, Slc40a1, Chmp5, Pxmp2, Uso1, Tmem50a, Tspan12, Irf2bpl, Csnk1d, Gucy1b2, Sult1e1, Azgp1, G0s2, RT1-Da,
Lamp2, Apoa2, Decr1, Bckdhb, Cept1, Slc27a2, Selenop, Bcap31, Npm1, Gstm1, Gsta3, Aifm1, Tbce, Dab2ip, Dpyd, Rps8, Selenbp1, Fam120a, Fmo3, Rps17, Tmed10, Cnppd1, Rbp1, Abcb11, Cmc1, Egfr,
Akr1c14, Hp, Cpq, Rab17, Papolb, Ndfip1, Cdc50a, Gusb, Irf9, Pnrc2, C1qa, Rack1, Gpbp1, Acadm, Cyp51, Cyp8b1, Rcl1, Pbld1, Tsen34, Spcs3, Echs1, Pnp, Papss2, Stac3, Tst,
Nfib, Mcee, Lmbrd1, Pon2, Wbp1l, Fbp1, Cyp3a9, Alad, Rps3a, Psme2, Hnrnpm, Amacr, Cyp2c11, Auh, Cpeb4, Use1, Aldh6a1, Rpsa, Akr7a3, Slco2b1, Nlgn2, Rab29, Glod5, SULT1C1, F5,
Hsd17b6, Nek7, Nipsnap1, Foxa1, Rnls, Eci3, Ang, Pecr, Galm, Kmo, Apcs, Acaa1b, Ugt2b15, Rnd2, Cyp7a1, Calm2, Commd6, Fmc1, Cstb, Clpx, Fabp1, Cyp2a2, Cyp3a23-3a1, Tmem176a, Plpp3,
Rhoa, Cdh17, C4bpb, Irf7, Hacl1, Apoc1, Adora3, Inhbe, Scp2, Orm1, Cops4, Cxcl12, Ube2b, Rfc1, Slc39a8, Gckr, Mrpl15, Psme1, Ebp, Septin9, Pgrmc2, Urod, Gk, Dmgdh, Cyp3a18,
Abcc2, Aadac, Tmem134, Aadat, Dstn, Ephx1, Psma5, Atg12, Pts, Atp5mc2, Atp5po, Pmpca, Otc, Rpl10, Cmpk1, Pgap2, Hsbp1, Gsta2, Kat2b, Tmed2, Cmbl, Acox1, Ltap1, Hmga2, Nnt,
Nfe2l2, Stt3b, Hprt1, Ehhadh, Selenow, Bri3, Ca5a, Glyatl2, Map2k5, Ctsc, Mst1, Nedd4, Nit2, Mgst1, Popdc2, Crot, Pgrmc1, Smim7, Cyp1a2, Map4k3, Selenoi, Mrpl9, Tmt1a, Dhtkd1, Txnip,
Fbxw5, RGD1564906, Marchf6, Cdh1, Gjb1, Acox2, Avpr1a, Ddx6, Ilk, Usp18, Ppp1cb, Nlrp6, Comt, Reep6, Rmnd5a, Serping1, Cyp4f6, Abca8a, Hao2, Adh1c, LOC120101643, Mterf4, Insig2, Oas1k, Trim5,
C17h6orf62-ps1, Smagp, Tmem256, RGD1565889, Akr1c3, Cyb5a, Jade1, Phb2, Prdx1, Ece1, Nr1h4, Maob, CES5, Npc2, Ranbp9, Mgat4b, Uox, Sult2a1, Fmo5, Canx, Srsf5, Slc10a1, C2, Fndc3a, Ptger3,
Pon1, Bet1, Adhfe1, Helz2, Sqor, Tcea3, Atp5pb, Kank1, Rida, Rab38, Gsap, Iftap, Ctsl, Krcc1, Ube2l6, Gtf2h5, Cd14, Gstt3, Ugdh, Lyplal1, Cth, C4bpa, Smpd1, Ndufaf8, Snrnp27,
Enpp2, Crem, Slc38a4, Rpl10a, Cyp2e1, UGT1A6, Cbr4, Acsl1, Stradb, Slco1a1, Sdhd, Id2, Zfyve21, Plpbp, Plaat3, Pyroxd2, Pah

Down-regulated or lower (307):
Cavin3, Lcat, Cops9, Hspb8, Yipf1, Pklr, Serpina3n, Pabir1, Itih3, Mtor, Dio1, Asic3, Ndufb5, Ddx1, Serp1, C13h1orf115, Akap4, Fcgrt, Gamt, Gnpnat1, Pemt, Tat, Pccb, Ppp1r3c, Lman1,
Asgr1, Nr1h3, Tsku, Cxcl1, Ssr2, RGD1309362, Manf, Ahcy, Fads1, Spon2, Ier2, Gmppa, Tbca, Tagln2, Cebpa, C9, Plbd2, Plpp2, Cisd1, Wfdc2, Slc6a13, Pdia3, Cope, Mtarc1, Klf9,
Slc37a4, Sdf2l1, Msmo1, Copb2, Abcc6, Cideb, Tpt1, P4hb, Cpt1a, Slc22a1, Katnbl1, Cox5a, Apoe, RGD1563521, Ubqln1, Slc16a1, Psma6, Ldha, Mdh2, Slc34a2, Psmd3, Btf3, Tubb4b, Ndufs7, Tmem205,
Yipf5, Pkp2, Dusp2, Nap1l4, Agt, Hspa5, Fads2, Fabp7, Rpl12, Esd, Grpel1, Slc2a2, Vtn, Mbl1, Ndufb8, Serpina10, Serpina3c, Tuba1b, Furin, Ghdc, Ssx2ip, Mat1a, Fetub, Asgr2, Cd63,
Creld2, Itih4, Icam1, Pgk1, Dgat2, Dohh, Psma4, Atp5mc3, Ndufv2, Gc, Pigr, Bsg, Spp2, RGD1565157, Fkbp11, Apoa5, C18h18orf32, Erp29, Zfand6, Srm, Retsat, Col4a1, Psmd13, Tsc22d1, Gck,
Rdh7, Psmb4, Masp2, Apoa1, Nrep, Gnmt, Ssna1, Oaf, Pmvk, Snrpb, Cyp2c22, Herpud1, Ndufb7, Mrps5, RGD1561181, Immt, Ltbp4, Atp5f1d, Psmd6, Nsdhl, Cox7a2l, Nme2, Srd5a1, Pttg1ip, Btg2,
Msrb1, Ndufs2, Acadvl, Ces1c, Aldh3a2, Fgb, Lrp1, Gys2, Park7, Sparc, Ninj1, Pfkfb1, Grhpr, Wdr12, Cpn1, Hspe1, Acy1, Suclg1, Rnasek, Farsb, Gne, Ca3, Rrp7a, Hmgn1, Stard10,
Pgap6, Nedd8, Bkgd, Acta2, Clu, Eif4a1, Hspb3, Mtarc2, Hikeshi, F10, Mrps12, Dnpep, Gars1, Ftcd, Psmb7, Slc19a2, Sar1b, Csrp1, Banf1, ARD1, Ptpa, Mpnd, Txn1, Puf60, Alb,
Hpn, Serpina3m, Col18a1, Hcfc1r1, Tcp1, Rarres2, Acsl4, Ncln, Snw1, Cbs, Macrod1, Stmn1, Rpl23, Mal2, Gnb1, Hspa8, Sdhb, Rps11, Rpl18, Micos10, Aspg, Isyna1, Mif, Tarbp2, Vkorc1,
Pck1, Slc25a25, Shmt2, Etfb, Snrnp25, Ndufa5, Dpys, Aox1, HSD3B, Urah, Lage3, C3, Wbp2, Prodh2, Atp5mc1, Mpst, Slc22a7, Tmem14c, Usp5, Amfr, Ttn, Sars1, Trir, Hal, Dynll1,
Mpc1, Polr2i, Csad, Acat1, LOC685548, Gabarap, Tardbp, Acaa2, Enpp3, Cycs, Taldo1, Vps25, Gspt1, Rpl6, Slc25a10, Acly, Kcna2, Rab5if, As3mt, Rbis, Gadd45gip1, Ubl4a, Eef1b2, Tram1, Creg1,
Ldhal1, Mrps25, A2m, Uqcrh, Atp5f1a, Samm50, Slc66a2, Myadm, Rai14, Fasn, Gbe1, Pdia4, Tprg1l, Fam98a, Rpl39, Psmd4, Nupr1, Dexi, Tmem97, Mvk, Ddc, Sod1, Khk, Rps10, Sult1a1,
Zfp36, Timm13, Acsm2, Fos, Eef2, Psmc2, Dcxr

Set: Sulfadiazine-1170 mg/kg in Water-Rat-Liver-5d
